Set: LJP009 HEPG2 24H-CH5424802-10
Species: Homo sapiens
Database: Enrichr library LINCS L1000 Chem Pert
Set type: genes differentially expressed after treatment with a drug or compound
Resource: https://clue.io/

Up-regulated or higher (42):
ABHD4, AREG, ARG2, ASNS, CD9, CDH11, CHAC1, COL11A1, CTSK, CXCL9, CYP1B1, DKK1, DUSP6, ECM1, FHL2, GABRP, GNLY, H1-0, IL32, IRS2, LGALS3BP, LOC100505650, LXN, MAFF, MAN1A1,
MMP7, MOSPD1, MSMB, NDRG1, PLCB1, PRKCA, RGCC, SAT1, STAT1, TARS1, TBC1D4, TFPI2, TGFBR2, TXNIP, VNN1, XIST, ZNF331

Down-regulated or lower (29):
- ACKR3 (atypical chemokine receptor 3)
- ADD3 (adducin 3)
- AKR7A2 (aldo-keto reductase family 7 member A2)
- AQP1 (aquaporin 1 (Colton blood group))
- COL1A2 (collagen type I alpha 2 chain)
- COL3A1 (collagen type III alpha 1 chain)
- DHRS2 (dehydrogenase/reductase 2)
- DKK3 (dickkopf Wnt signaling pathway inhibitor 3)
- EIF4G1 (eukaryotic translation initiation factor 4 gamma 1)
- EIF5 (eukaryotic translation initiation factor 5)
- EIF5A (eukaryotic translation initiation factor 5A)
- FGFR3 (fibroblast growth factor receptor 3)
- GALNT12 (polypeptide N-acetylgalactosaminyltransferase 12)
- H2BC8 (H2B clustered histone 8)
- IGFBP5 (insulin like growth factor binding protein 5)
- INSIG1 (insulin induced gene 1)
- KYNU (kynureninase)
- LIG1 (DNA ligase 1)
- MAGEA3 (MAGE family member A3)
- MAGEA6 (MAGE family member A6)
- MGP (matrix Gla protein)
- NFIB (nuclear factor I B)
- NRN1 (neuritin 1)
- SLPI (secretory leukocyte peptidase inhibitor)
- SON (SON DNA and RNA binding protein)
- SRSF6 (serine and arginine rich splicing factor 6)
- TMSB15A (thymosin beta 15A)
- TYMS (thymidylate synthetase)
- UCP2 (uncoupling protein 2)
